Set: Perturb_421_KD_MYBL2_SRP239534
Species: Homo sapiens
Database: Harmonizome dataset PerturbAtlas Signatures of Differentially Expressed Genes for Gene Perturbations
Description: KD perturbation targeting MYBL2 in A549 cell line (Study accession: SRP239534) (PerturbAtlas)
Set type: gene perturbation
Association: gene-gene perturbation associations by differential expression of gene A following perturbation of gene B
Measurement: gene expression by RNA-seq

Increased expression (100):
- ITGAX (integrin subunit alpha X)
- SPRED3 (sprouty related EVH1 domain containing 3)
- ADGRB2 (adhesion G protein-coupled receptor B2)
- FAM131B (family with sequence similarity 131 member B)
- SLC4A8 (solute carrier family 4 member 8)
- PNMA8A (PNMA family member 8A)
- TMEM59L (transmembrane protein 59 like)
- RAB39B (RAB39B, member RAS oncogene family)
- ABAT (4-aminobutyrate aminotransferase)
- DAPK2 (death associated protein kinase 2)
- DENND2A (DENN domain containing 2A)
- SPTB (spectrin beta, erythrocytic)
- LOC728392
- RHPN1 (rhophilin Rho GTPase binding protein 1)
- ATP6V0E2 (ATPase H+ transporting V0 subunit e2)
- SYNGR3 (synaptogyrin 3)
- GIPR (gastric inhibitory polypeptide receptor)
- TMEM130 (transmembrane protein 130)
- MAP6 (microtubule associated protein 6)
- CEND1 (cell cycle exit and neuronal differentiation 1)
- NOVA2 (NOVA alternative splicing regulator 2)
- LAT2 (linker for activation of T cells family member 2)
- CD82 (CD82 molecule)
- QPCT (glutaminyl-peptide cyclotransferase)
- KIF7 (kinesin family member 7)
- CRLF2 (cytokine receptor like factor 2)
- TIAM1 (TIAM Rac1 associated GEF 1)
- STAT3 (signal transducer and activator of transcription 3)
- KIRREL2 (kirre like nephrin family adhesion molecule 2)
- SYT11 (synaptotagmin 11)
- ABHD4 (abhydrolase domain containing 4, N-acyl phospholipase B)
- KLK1 (kallikrein 1)
- MICAL1 (microtubule associated monooxygenase, calponin and LIM domain containing 1)
- GCK (glucokinase)
- NMNAT2 (nicotinamide nucleotide adenylyltransferase 2)
- SNCB (synuclein beta)
- NECAP1 (NECAP endocytosis associated 1)
- TMOD2 (tropomodulin 2)
- SMPD1 (sphingomyelin phosphodiesterase 1)
- LTBP1 (latent transforming growth factor beta binding protein 1)
- KIF5C (kinesin family member 5C)
- TMEM98 (transmembrane protein 98)
- RTL5 (retrotransposon Gag like 5)
- EBI3 (Epstein-Barr virus induced 3)
- PPM1K (protein phosphatase, Mg2+/Mn2+ dependent 1K)
- C1QTNF1 (C1q and TNF related 1)
- EGF (epidermal growth factor)
- SRCIN1 (SRC kinase signaling inhibitor 1)
- CCDC136 (coiled-coil domain containing 136)
- ANKRD46 (ankyrin repeat domain 46)
- MARCHF9 (membrane associated ring-CH-type finger 9)
- BTG2 (BTG anti-proliferation factor 2)
- ELOVL4 (ELOVL fatty acid elongase 4)
- PIK3IP1 (phosphoinositide-3-kinase interacting protein 1)
- CBX7 (chromobox 7)
- S100G (S100 calcium binding protein G)
- SAMD14 (sterile alpha motif domain containing 14)
- ARHGEF16 (Rho guanine nucleotide exchange factor 16)
- DYNLL2 (dynein light chain LC8-type 2)
- MR1 (major histocompatibility complex, class I-related)
- ANO9 (anoctamin 9)
- DGKA (diacylglycerol kinase alpha)
- AKAP6 (A-kinase anchoring protein 6)
- WNK4 (WNK lysine deficient protein kinase 4)
- LRRC4B (leucine rich repeat containing 4B)
- TMEM229B (transmembrane protein 229B)
- NAP1L2 (nucleosome assembly protein 1 like 2)
- TBC1D2B (TBC1 domain family member 2B)
- ANKRD24 (ankyrin repeat domain 24)
- CNTNAP1 (contactin associated protein 1)
- TTLL3 (tubulin tyrosine ligase like 3)
- JAM3 (junctional adhesion molecule 3)
- TRO (trophinin)
- NACAD (NAC alpha domain containing)
- ENPP4 (ectonucleotide pyrophosphatase/phosphodiesterase 4)
- ZMAT3 (zinc finger matrin-type 3)
- PLAT (plasminogen activator, tissue type)
- RND1 (Rho family GTPase 1)
- HPCAL4 (hippocalcin like 4)
- VPS25 (vacuolar protein sorting 25 homolog)
- ETNK2 (ethanolamine kinase 2)
- SLC43A2 (solute carrier family 43 member 2)
- PIP4P2 (phosphatidylinositol-4,5-bisphosphate 4-phosphatase 2)
- ADGRG1 (adhesion G protein-coupled receptor G1)
- GFAP (glial fibrillary acidic protein)
- SLC7A11 (solute carrier family 7 member 11)
- OASL (2'-5'-oligoadenylate synthetase like)
- PRRT3 (proline rich transmembrane protein 3)
- PJA1 (praja ring finger ubiquitin ligase 1)
- TMEM86A (transmembrane protein 86A)
- LMBR1L (limb development membrane protein 1 like)
- GBP2 (guanylate binding protein 2)
- GPR162 (G protein-coupled receptor 162)
- CGN (cingulin)
- JUNB (JunB proto-oncogene, AP-1 transcription factor subunit)
- SAMD9 (sterile alpha motif domain containing 9)
- TMEM26 (transmembrane protein 26)
- SELENOT (selenoprotein T)
- GGT7 (gamma-glutamyltransferase 7)
- FRY (FRY microtubule binding protein)

Decreased expression (100):
ZNF768, MIA3, EHD2, H1-0, POM121C, UHMK1, VANGL1, SAPCD2, EXTL3, IMMT, MCM9, ASPH, ZBTB38, ZNF765, EIF4EBP2, ABCC1, RCC2, LAMP1, TSHZ1, RDH11, PUM1, MYO1C, POM121, MYBL2, DAP,
JARID2, PRR14, NGRN, SLC7A1, TSPAN9, DLGAP5, OTUD4, YWHAG, ZNF766, REXO1, SLAIN2, CDKN3, THUMPD1, CERK, PCBP4, FAM168B, CEL, ZNF845, RRBP1, SOCS6, ABL1, CKS1B, ALDH1A1, MED14, PPM1A,
ATP2B4, BTN2A1, FBXW5, PTPN23, MTX3, FAM168A, NUMB, SLC2A4RG, ALG3, MMP24, LRFN1, SHISA5, CENPA, TSPAN14, ADPGK, TDP1, VPS4A, GTF2A1, NPRL3, CENPE, F2R, PABIR2, PHF6, TBC1D13, PRR12,
JMJD6, COG2, HLTF, ABHD2, USF2, GLRX5, ICMT, ZNF480, SLC39A14, MED16, DEPDC1B, FAM120A, VAPA, MXD3, MAP1S, CYB5R3, MTA1, AMMECR1, ZSWIM6, RSPRY1, POGK, TNFRSF10B, UBE2C, BRMS1L, MFAP3L
